Cell-essential genes in HEC-6
Homo sapiens, BioGRID ORCS

To identify gene hits at an FDR < 0.05, ORCS estimated FDRs for the CERES Avana dataset using customized gold-standard positive and negative sets of genes. The custom positive set included genes essential in at least 90% of cell lines in both the CERES Avana dataset (PMID:29083409) and the 10 lines included in Bertomeu et al. (PMID:29038160). The custom negative set included genes essential in zero cell lines from one of the two datasets and in <=10% of the other dataset.

Cells: HEC-6 (Endometrial Cancer Cell Line)
Setup: Timecourse, 21 Days
Phenotype: cell proliferation
Library: Avana (CRISPRn, knockout, Cas9)
Format: Pool, negative selection
Genes scored: 17670
Analysis: CERES
Hit criterion: Score.2 (FDR) < 0.05
Study: Meyers RM (2017), PMID 29083409

Hits (1578):
CCT3, SS18L2, POLR2L, SNRPD1, PSMA3, BUB3, CDC123, TBC1D3C, SNRPF, PSMB3, SNRNP200, PRPF19, SARS1, CDC16, EEF2, RAN, SMU1, EIF2S1, YARS1, ETF1, PSMD7, CHAF1B, POLR1C, PSMD14, VCP,
RPL23, FARSB, NARS1, POLR2B, XAB2, PSMA6, DYNLRB1, RPL12, DTYMK, RUVBL1, UTP15, ATP6V1B2, POLR2J, SRSF2, DPAGT1, RFC3, UTP4, GINS2, PSMB5, DONSON, RPS11, PAFAH1B1, RPL37, KPNB1, PRELID1,
SNRPB, RNPC3, POLR2E, VPS25, ALG11, PRPF8, SF3A1, DBR1, PCNA, ATP6V0C, POLR3A, XPO1, CIAO3, SF1, PSMA1, RNGTT, DNAJC17, SNRPD2, POLD3, PHF5A, MAK16, CDC27, KIF11, CDC45, NIP7,
PSMB4, CDC20, WEE1, QARS1, POLR3K, GINS1, FAU, ESPL1, DHX8, CHMP6, ANKLE2, XRCC6, NEDD1, TXNL4A, TRAPPC3, PDRG1, CRNKL1, DDX49, EXOSC8, RPS20, EIF3CL, MED30, LSM2, SF3A2, RRM2,
CCT4, PSMA2, POLR3B, NEDD8, POLR2A, NDC80, CDC5L, RPL11, SLU7, CHEK1, RACK1, SPC24, RCC1, ZMAT2, WBP11, PMPCA, RPL4, DTL, RPL27, CDK1, MVK, EIF2B3, RBM8A, COPB1, BUD31,
SRSF7, SF3B3, RPL10A, PPWD1, BUB1B, POLR2I, BRF2, ANAPC11, GTF3A, LRR1, POLR3H, MASTL, RPL9, CDCA8, RPA1, TRMT112, ZPR1, PFDN2, PSMA5, RUVBL2, RFC2, CDK7, RPS9, MTBP, POLE2,
SBNO1, PSMD3, POLR3F, NELFB, SF3B4, ATP6V1F, PRPF31, RRM1, CNOT3, COPA, LTO1, CLNS1A, FOXD4, NUDT21, WDR43, H3C15, TIMELESS, DHX37, TARS1, GUK1, RPS29, ATP6V1A, TRNT1, KARS1, AARS1,
NCAPG, NOP58, SNRPE, RPS13, PSMC3, RPL19, ECD, TBC1D3H, COPG1, LUC7L3, POLR1A, NPLOC4, RPL32, HYOU1, RPS6, RACGAP1, SEC13, SNU13, RPS16, EIF3A, DDX41, SBDS, EIF3I, BUD23, CLTC,
PSMD4, TUT1, CFAP298, MED8, SUPT6H, RPL24, TOP2A, CHMP2A, COPB2, DDB1, COPS5, UBL5, ORC6, SYMPK, INTS9, EIF4A3, POLE, INTS11, SFPQ, PSMD6, NSF, INTS3, PSMB6, PRMT1, RBM22,
CDC7, SPC25, PAXBP1, YJU2, GPN2, ISY1, LSM8, SSRP1, PSMA7, PLK1, RPL14, SLC39A7, HSPA9, UTP20, GPN1, SENP6, SF3B5, HNRNPK, PUF60, UBE2M, CENPK, PSMG4, POLR2C, SNRNP70, CWC22,
PCBP2, TTC27, THOC7, TOMM22, MMS22L, RSL1D1, MCM2, SDE2, ATP6V0B, TSR1, COPS6, FBL, EIF1AD, EIF3B, PRIM1, NACA, PPP2R1A, SNRNP25, SMG5, NCBP1, USP36, SAE1, DDX56, RPS19, GAPDH,
AURKB, RPS3, SMC2, PRPF6, ALDOA, U2AF1, TUBGCP2, WDR75, RBM25, SNRPA1, GSPT1, BIRC5, WDR74, CDT1, DYNC1H1, RPLP0, MARS1, NCBP2, RAE1, RPS25, CRCP, SRSF3, ATP2A2, DUT, CHERP,
GEMIN5, EIF3G, SPOUT1, LSM7, PRPF38A, U2AF2, ZNF830, RPL18A, USP5, IARS1, RPS28, KIF18A, SF3B1, SOD1, ISCU, BYSL, SRP54, XRN2, MIS18A, MTREX, TRRAP, PKMYT1, PPP1R10, ZNHIT2, CCT2,
MED11, SAP30BP, SUPT5H, NIFK, NFS1, AIRIM, TXN, MCM4, PCID2, IARS2, NOL10, TMED7, RPS17, MCM7, THAP1, PFDN6, POP5, YKT6, GPN3, CENPN, PDCD11, DNAJC9, RPS8, MDN1, NUP85,
HAUS1, SNRPC, CARS1, SEC61A1, ACTR2, NUP133, SAP18, ARL2, DHDDS, UBTF, EIF2B2, ANAPC4, CPSF2, THOC1, IK, RPL7, SNW1, DAD1, ATR, WDHD1, HAUS5, CPSF1, HINFP, RPL18, RPLP2,
JAZF1, OSGEP, RPAP1, RPL3, HEATR1, DYNC1I2, PAM16, TCP1, TUBGCP5, NUP93, WDR55, RPS15A, TRIAP1, TANGO6, POLR2D, LYRM4, EXOSC4, YARS2, DHX15, PMPCB, DDX55, DDX54, URB1, CNIH4, EIF3E,
METTL16, SYS1, RPL27A, WARS1, TRAPPC4, SF3B2, PPP1R8, GNL2, RPL8, RPL35, CHAF1A, PELO, EIF4B, PRPF38B, RPN1, CKAP5, ATP6V1G1, SART3, NOP2, RPS3A, PSMD13, ARIH1, EIF5, PRPF3, SACM1L,
ILF3, MYC, CPSF4, SNRPG, PSMD11, RPL7A, PMF1, CDC23, INCENP, TPX2, CDK9, CSNK2B, GTF2B, TICRR, RPS15, PELP1, SYF2, KIN, CCNA2, DDX10, HNRNPH1, YJU2B, RPL37A, BMS1, NOC3L,
RSL24D1, CTCF, LSM3, PABPN1, HSPA5, ALG2, ILF2, RPAIN, BANF1, TRAPPC1, RPS14, RABGGTA, ST20-MTHFS, TOMM40, BRF1, NRDE2, GBF1, SNRNP27, CDC42, CACTIN, ANAPC2, NPAT, CENATAC, UFD1, HSPE1,
SRP14, MTOR, SRSF1, IMP4, ARCN1, NUS1, RPA3, HNRNPC, SRRT, KANSL3, GTF2E1, AQR, SF3A3, DMAP1, RPS24, RRP12, CTNNBL1, KRR1, EIF3D, TIMM10, HDAC3, MCM5, NOB1, TBCC, SRBD1,
PWP2, ALG14, ELP5, LCE1C, ZMAT5, SKA3, ACTB, EFTUD2, WRN, INTS1, MED4, PPP1R12A, EXOSC6, IMP3, TAF7, RPA2, RBM39, PRC1, WDR18, DDX18, GTF2A2, NUF2, RPL38, RPS18, GTPBP4,
EIF3M, USP8, DDX27, UQCRH, ESF1, RBM17, BRIX1, EXOSC5, U2SURP, NOP56, ACTL6A, SART1, EIF4A1, CLP1, RNPS1, PRPF4, CSE1L, TNPO3, LARS1, CENPW, ADRM1, UPF1, NFYC, SRRM1, MAD2L2,
TRAPPC11, SMG1, RRN3, CDC37, AFG2B, THOC5, BOP1, TUBGCP3, NAPA, MFAP1, GRPEL1, RMP64, INTS5, PRMT5, SRP68, PDAP1, RPS27A, DDX23, RAD21, SFSWAP, AHCTF1, ELOB, ERH, RABGGTB, DHX33,
EPRS1, CWF19L2, SMG6, CAPZB, VARS1, KRABD5, DCTN5, RPL17, RBBP6, KIF23, SNRNP35, UTP3, NELFA, SRSF11, GGPS1, NAA15, NUP205, BRCA2, NLE1, PHB2, COPS8, RPS2, BCL2L1, IPO7, COPE,
POLD1, MRPS21, EEF1A1, PSMD12, ELL, SON, THOC3, PSMD1, GARS1, TUBG1, NAT10, EP400, NOC4L, EBNA1BP2, MCM3AP, TPR, PSMA4, NMD3, DDX42, LETM1, ATF4, NUP107, SLC7A6OS, SNRNP40, OIP5,
RUMY2, RPL5, CCNB1, NUP62, CTDP1, IFITM3, EXOSC2, POLR2G, NVL, PPP4C, UPF2, PCF11, CFL1, NOL9, MED22, RBBP5, NOP16, RBM14, FNTB, RAD9A, VPS41, TAF6, PABPC1, NXF1, ATP6V1E1,
SEM1, RRS1, POLR3E, PTPN23, RAD17, UBA2, POLR3D, KRI1, PSMC1, DARS1, YRDC, NOP14, NCAPD2, CIAPIN1, RBMXL1, RPL23A, RPS12, TMA16, RPP21, CCNH, CDC6, EEF1B2, TONSL, NFYB, ROMO1,
GTF3C1, ZC3H18, RPE, SNAPC1, BANP, RPL13, CCT6A, PGS1, BORA, URI1, TTC1, RBBP8, PAK1IP1, CIAO1, CEP43, GINS3, NAA50, SASS6, GTF2F2, RBM19, ERCC2, RANGAP1, VIRMA, TRAIP, HMGCS1,
MRTO4, SNAPC2, SNF8, RPL31, TSPYL5, DDX24, PCBP1, CDK11A, RPN2, CHMP5, HARS1, ZNG1B, PPARGC1B, H2BC11, AURKA, ZNF574, CEP131, POLR2F, IPO13, RFC5, FCF1, CUL1, ZNF559, PSMC6, BCLAF1,
ABCE1, ITGAV, SMC4, TTI1, TAF1C, TUBB, RPP40, MED17, DPH3, GCN1, COPS3, SSU72, AK6, FAM25G, POLR3C, PSMC5, CMPK1, POLR2K, SUPT16H, ELP6, USPL1, ABCF1, INTS4, HNRNPM, ZNF207,
RNMT, WDR5, TIMM13, BARD1, MCM6, RPL36, PPA1, MPHOSPH10, PXN, PPAN, COPS4, NUTF2, ALG1L1P, VPS28, CTU2, SUGP1, VPS18, KLC2, TOP1, PSMD2, GPS1, ELP1, MRPL21, SRPRB, WDR12,
NSA2, HNRNPU, PTPA, WDR1, TRAPPC8, BRCA1, ZNF492, HNRNPL, OTOP1, IPO11, DCTN6, CDAN1, HMGN2, CPSF3, FAM32A, NUP98, ACTR8, DCLRE1B, TXNRD1, HAMP, RPAP2, NUDC, MED6, PPIL1, CBX1,
CIAO2B, POLR1H, NUP160, SHQ1, CPSF6, PLA2G10, RFT1, TRAPPC5, EIF3H, AQP7, TBCA, SMC3, FMC1-LUC7L2, PDE4DIP, CCT5, NAE1, SUPV3L1, GRWD1, DNAAF10, CCDC174, GTF3C2, HGS, VPS51, PDCD2, NOL6,
MRPL33, POTEG, WDR3, NOP10, NOS1AP, CWF19L1, TOPBP1, TSG101, WDR77, SMNDC1, RBM28, RMI1, STRAP, RPAP3, RAD51, CCDC86, MYO1H, HAUS3, SNAPC4, LSM6, UTP18, VPS13D, SPCS2, TUBA1C, UBE2I,
HAUS6, FAM86B1, EIF3F, COPZ1, GALP, TBCD, PSMD8, CHCHD1, SLC35B1, SNIP1, ACIN1, NRBP1, TBCB, RPS23, RIOK1, CRIPTO, KRTAP5-7, LENG8, INTS7, KRT10, NRF1, MAGOH, TARDBP, PC, NCAPD3,
MED26, KANSL2, HYPK, DDX51, CSTF1, ZBTB11, PPP6C, POLR1B, PKM, SPDL1, VPS33A, CEBPZ, POLA2, PHB1, PTK2, BRD4, GINS4, TIMM44, EIF6, PIK3C3, GTF2A1, CENPA, PRKRA, FIP1L1, GMPPB,
PRPF40A, EMC7, RGPD6, TUBGCP4, GLE1, INTS8, ECT2, FBXO5, CENPC, PPP1R2, CHCHD4, TNNT2, PPP2CA, PLK4, LONP1, NOTCH2NLA, POLR1E, PYM1, SDHC, YBX1, SKP1, ELAC2, C19orf53, TAF8, CCT8,
ARHGEF7, SMN2, POLR1F, UBQLN4, MRPL53, SF3B6, XRCC5, ESS2, VMP1, RPS7, NELFE, TAF5, NOL8, ZNG1C, CDCA5, DPY19L2, ANAPC5, TINF2, DNM1L, WDR82, DDX20, MAT2A, CYCS, H2BC21, RPP14,
OSTC, BHMT2, PAF1, STIL, RPL41, BDP1, RPLP1, RPL6, ATP6V1C1, VMA12, DCTN2, AFG3L2, SDHAF2, SSBP3, NOL12, PNN, FIS1, TPI1, XRN1, PPP1R11, PFDN5, OR4F4, RPL17-C18orf32, SIN3A, SNUPN,
UBE2N, ORC1, PDCD6, EIF2B4, CHMP3, COX17, AAMP, DIS3, WDR7, POLD2, TLCD1, KCNA10, NUP88, NOP53, MRPL57, RBM42, LTV1, ANKRD20A2P, GSDMA, FEN1, ELP3, CDIPT, GON4L, ETFB, LRRC37A3,
PPP2R3C, EEF1G, SPCS3, PSME1, LRPPRC, SRP72, MCM10, MOCS3, LSG1, KAT5, COG3, POU5F1B, TTF1, YEATS4, MRPL27, PRRC2A, TTK, ATP5F1B, H2BC13, MIS18BP1, TAF10, HJURP, VPS37A, EWSR1, TICAM2,
POLR2H, SRCAP, RBM48, VMA22, DNAJC8, PSMG3, TUBGCP6, RPTOR, RTF1, PWP1, CCDC59, AFG2A, ZNHIT6, ZCCHC9, EIF2S2, TGS1, OR7A17, BAP1, PES1, UBR4, XPO5, WSCD2, RPS5, GEMIN6, SDHD,
EXOSC10, NUBP2, GFER, ISG20L2, INS, PREB, TFDP1, EIF4E, PSMB2, UBA3, NDOR1, PSMB7, EIF2B1, ACTR1B, KTI12, GTF3C6, RPP30, LSM4, TBL3, TFIP11, FRG2, AGAP6, HSPD1, PPY, GTF2H4,
DDOST, PLRG1, EIF1, PPIL4, FAM133B, CEP192, PRELID3B, EIF4G2, SURF6, MCL1, ANAPC1, RPL15, CHD4, CENPH, ATP5MF, RAC1, AKIRIN2, TEDC1, TMEM258, SNAPC5, NUP153, DDX47, METTL14, NPIPA1, EXOC3,
ACHE, ZBTB39, CHTF8, AHCY, METTL3, COPS2, DR1, NOL7, TOP3A, NCAPG2, TACC3, MRPS23, TERF2, CHTOP, C9orf78, NCKAP1, SDAD1, PHF12, PGAM1, CPNE7, NUP214, SPATA31A6, GTF2E2, ITGB7, H3C13,
DDX11, NUCB1, RPF2, GNL3, GOLGA6L1, CACNB3, RPL26, SMG7, ANAPC13, ATP5F1E, RARS1, AATF, TPT1, RPSA, ATRIP, ARPC4, KAT8, TMSB10, EXOSC7, MRPL4, SEC61G, SLC16A5, GPR61, MED21, EEF2KMT,
NUMA1, CHLSN, SINHCAF, TMEM127, CNN2, TCERG1, VHL, LARP4, TGFB1I1, TMT1A, MDM2, TLN1, PHAX, ARMC7, ZFP69B, UTP25, MCM3, RBBP4, PSMC2, GOSR2, YAE1, SYT1, ZC3H8, SRRM2, ZNF687,
UBAP1, MRPL10, POP1, WNK1, SNRPD3, ZC3H13, TERF1, NUDT4, HSPE1-MOB4, STX18, RAB6A, ACTR6, RPL34, FGF10, HAUS8, LMAN2, RBAK-RBAKDN, ARGLU1, GPX4, RNF14, EPN3, ARPC3, ZNF317, EXOSC3, ELOA3BP,
MVD, IPO9, NAA35, CFAP20, SAP130, TIMM23, PGD, POGZ, GJA3, KRTAP4-2, DHX16, GEMIN7, SRPRA, LSP1, MEPCE, RPP25L, RIOK2, TPP2, DHX9, KLHL11, SRSF10, ARL4D, C1QTNF4, TAMM41, NUCLEOLIN,
HYDIN, EGLN2, TUBB8, ZSCAN20, CSDE1, TMEM184A, SEH1L, LINC03124, TMEM82, PI4KA, CEPT1, EMC3, DDX46, MRPL12, MYADM, OR1J1, NAA25, FARSA, ALG1, HMGCR, BUB1, SHLD1, UBA52, ARRB1, CHMP1A,
MRPL45, RPL36AL, CINP, NOL11, FCGR1BP, GRAMD1A, CUL2, UBC, GARIN5A, SRFBP1, SUGT1, VRK1, TARS2, RTF2, FDPS, ZDHHC17, H2AC20, OLFML3, COG2, ZFP90, OR1E2, STARD7, ACTR1A, DSN1, GMNN,
GRB2, PSMC4, SGO1, CRLS1, OR4F21, MRPL49, 729574, EDC4, STX5, THG1L, TSFM, UBXN4, RNF5, ANLN, SLC4A5, RPF1, GAK, NBPF3, SCFD1, MRPL16, ADAR, MED29, IYD, STAT5A, ATP5F1D,
SH3RF2, GPATCH1, HCRTR1, EXOC5, ZNF468, TRIM49C, MED31, AGAP5, MRGBP, ARGFX, COX7C, OGFR, PEF1, NFYA, UBE2L3, MED18, MAU2, HMGA1, KIF20A, TTF2, TWF1, SGPP1, ANKS6, KIF18B, ZNF442,
RPL7L1, EARS2, GOLGA8K, NUP155, RRP9, ARID3B, EIF2B5, PSMG2, EXOSC9, MTRNR2L8, CMTR1, OR8D1, KLHDC8A, GOLGA6A, SDC1, DLG1, FAF2, NUP43, TSEN54, AGAP2, EXOC1, ZNF512B, NDUFS5, RCOR1, PAGR1,
FTMT, DAP3, SCYL1, NOP9, PALB2, MRPL43, PIK3R4, RAB7A, NSMCE3, ANAPC15, FBLIM1, DENR, ZNF284, PPIA, C2orf69, ITGB5, TRNAU1AP, GAR1, TELO2, NFKBIE, SPDYE2, ATP1A1, RCC1L, TBP, ASB6,
NOLC1, NBEAL1, RCL1, ENO1, SPTLC1, ERVW-1, COX5A, CDC26, SHE, PSMD9, MRPL15, HAUS4, ZNF676, ANKRD11, TIMM22, PYROXD1, MNAT1, ARFRP1, DNAJA1, BRMS1, MED7, BCAS2, SLC35G6, RNF4, ARHGAP9,
RAD51D, HAPLN2, TAF1B, SET, BRIP1, STXBP1, NKAPD1, WDR25, NOM1, TRPV3, RNF8, TBC1D29P, URB2, LTBP3, MRPL18, HS6ST1, CADM4, H2BC4, PSMB1, CSTF3, CCDC9, DDX6, HOXC10, SLC39A5, ZNF254,
DMRTA2, OR1D2, LENG1, LCE3C, SPDYE1, MAD2L1BP, AMER2, RPL29, ZNF816-ZNF321P, DCAF6, WDR26, KMT2D, MRPS12, UFM1, TIMCC, PCDH1, DNAJA3, VDAC1, STRN, CHORDC1, GEMIN4, PPIE, ZW10, HAX1, HOXC4,
PRPF39, ZNF14, PSTK, C1QBP, MKRN1, TUBA3D, SCAF1, GAS2L2, NSRP1, SSB, PRAMEF5, EFL1, PTMA, CCND1, NUMBL, DOHH, RNF41, CLASRP, RPS27, KNL1, MMS19, TPM2, EPOP, GZMH, ZNF692,
SARS2, UTP23, GPR17, REV3L, YY1, MZT1, HJV, SLC7A8, TIPIN, RSRC2, PRUNE1, ADAM11, GTF3C5, SERBP1, BUD13, DDX59, NPIPB5, FNTA, MRPL50, ATP6V1H, LURAP1L, FMO1, DIDO1, NMT1, NSMCE1,
KRT6A, SRD5A3, TFAM, VPS29, DNTTIP2, KIF14, OR2T3, IHO1, KLHL3, CNOT9, CNOT2, SLC38A7, ARID1B, CCDC144A, ARF4, NXT1, SV2A, CRACD, RRP1, CFDP1, ZNF169, KCNC3, KDM2A, NUBP1, RFFL,
ZNF658, ZNF24, RPL22L1, MRPL14, ZWINT, NOC2L, GAB2, SMARCE1, STON1-GTF2A1L, DDX39A, GTF2H1, SLC13A2, POLRMT, ANKRD31, NPAS4, ATXN7L3, NCAPH2, DDX19A, HBS1L, WDR83, OR6F1, MRPS5, SLC35G3, CCDC144NL, MTPAP,
CLDND1, NUP58, PPM1E, BTBD9, LCE2A, H2AC4, INTS14, DPPA5, CHMP7, PPRC1, NFATC2IP, SETD1A, PNKP, GTF2F1, DDN, CXCL14, HEATR3, CDC73, DXO, ACOT12, PRAMEF17, NAA40, AP2S1, KRTAP9-2, TSEN2,
CFD, TEX2, FANCF
